VAMP3
Homo sapiens, Harmonizome dataset CM4AI KOLF21J CRISPRi Gene Perturbation Atlas

vesicle-associated membrane protein 3. Synaptobrevins/VAMPs, syntaxins, and the 25-kD synaptosomal-associated protein are the main components of a protein complex involved in the docking and/or fusion of synaptic vesicles with the presynaptic membrane. This gene is a member of the vesicle-associated membrane protein (VAMP)/synaptobrevin family. Because of its high homology to other known VAMPs, its broad tissue distribution, and its subcellular localization, the protein encoded by this gene was shown to be the human equivalent of the rodent cellubrevin. In platelets the protein resides on a compartment that is not mobilized to the plasma membrane on calcium or thrombin stimulation. [provided by RefSeq, Jul 2008] (NCBI Entrez Gene Database, 9341)

Set type: gene perturbation
Association: gene-gene perturbation associations by differential expression of gene A following perturbation of gene B
Measurement: gene expression by RNA-seq

Increased expression (231):
FAM3D, SDR9C7, SLC46A3, PTX3, TEX13B, PCDHB6, PCDHB1, MBLAC1, SSTR1, MAP7D1, IZUMO3, ZNF492, SLC6A2, RAET1G, RNF151, SLCO1B3, XPNPEP2, CCDC116, ENPP6, AGTR1, LILRA6, SLC6A7, SKOR2, LRRC52, S100A9,
MUC22, BMP5, GALR3, SP6, RPEL1, SPACA3, SPACA7, FAM9C, KHDC3L, SPNS2, LCN12, FOXR1, ASB10, MT1HL1, SCNN1G, SLC9C2, ADGB, PTGFR, TRPV6, NLRP10, PLA2G10, CSNK2A2IP, SPATS1, ROPN1B, DUSP8,
DUSP9, KRT86, SMLR1, PROX2, OR51M1, OSTN, NECTIN4, STYXL2, CCDC198, SPMIP1, LY6S-AS1, IRF2-DT, MAP3K4-AS1, C1orf232, CPHXL, RTL5, CABCOCO1, DNAAF8, MROH5, UGT2A1, MEOX1, LOC124900192, IL31RA, WNT11, NXPE2,
IRF8, ARL5C, ACTL10, COX7A1, CYP3A4, ZNF575, TLR7, WDR93, ABCB11, GPR84, PLEK2, ARMC12, ALG10B, EXOC3L4, C1QL2, TBX3, LOC390937, NPAS4, PCDHGB1, IL17REL, GNA15, AKR1B15, PSG3, EDN2, EDN3,
DYDC1, PGR, TBPL2, OR3A2, LST1, EPX, NUTM2E, BPIFB1, CCNI2, SCGB1A1, ZMYND10, FCN3, PLA2G4E, CST4, CERKL, LMOD3, SERPINA5, VWA3B, PLA1A, PRDM9, DCDC2B, PTPN20, FBXO40, KLK5, SAMD5,
C16orf78, SYNE3, FATE1, KCNS1, NOX3, PRSS37, BPI, NTN5, DMRT1, SLC6A13, LENEP, LAMP3, INSL4, KCNA1, WFDC13, PHOX2A, PFKFB1, FCAR, OTP, WFDC11, OR52N2, ADAM29, PGPEP1L, CEACAM20, CLCNKB,
CD34, CLEC1A, IRX4, GGN, RTN4RL1, FGF9, PRSS22, FXYD2, NPIPA6, DPF3, CBLC, NCOA7, RIMKLA, BHMT2, ZNF32, NICN1, GADD45GIP1, EFCAB14, C2orf72, RBM45, RALB, PACRG, SLC39A8, RADIL, RHCG,
FRMPD1, SLC11A2, PRMT8, TIMCC, PAQR9, TTLL13, BMP8A, BRICD5, CD1D, FGF4, JPH2, PROKR1, APRT, NAP1L5, PRB3, PROC, PTCH2, SEMG1, H4C13, PDCL2, C1QTNF2, RECQL5, SEPTIN11, DEPDC5, AAK1,
ARL5A, KCNB2, B2M, CDK11A, ZNF783, WASF3, LAMP5, ACP7, NPB, TMEM88, BORCS8, GOLIM4, UBE2C, PCSK1N, REEP1, PPP1R15A, LBP, CAD, HMOX1, BEX5, KCNH2, DTX3L, DNAH3, LINC02610, NINJ2,
LGALSL, IGFLR1, PTTG1, ATOX1, B3GALNT2, SCN10A

Decreased expression (118):
TMEM151A, PSTPIP1, GPRC5A, POU5F2, AGBL1, C10orf90, BBS12, BIN2, SULT1C4, CDKN2A, POU3F4, ZAR1L, ONECUT2, ICAM5, SPINT4, TIE1, MRPL53, CXorf65, ELF4, SERF1A, RAPSN, TMEM82, ABI3BP, IL2RB, TTC6,
TNFRSF18, SPAG6, SLC10A4, CLIC2, ATP6V1G2, OR1C1, ITGA10, PPP1R14C, RRH, GBX2, SMPD3, FCER1G, JSRP1, IL21R, H2BC14, GFY, EFCAB12, EMILIN3, LDLRAD2, ADAP1, INCA1, UBQLN4, GABRA2, C16orf89, MANF,
AFAP1, DPP3, GUCA1B, ANKUB1, CEP57, SENP1, DNAJB7, ANGPTL4, C11orf86, TLR5, CCNL2, IGSF1, PPEF1, RMP64, CCPG1, POMK, SMCO2, ZNRF3, C2CD4C, NAT1, CNFN, ST8SIA4, CELSR2, ARMC8, SMARCA2,
ST6GAL1, SEMA5A, PCDHA9, GPR139, TSPAN5, MTNAP1, FIGNL1, PCDHB12, KCNAB1, CYP2B6, KLF9, SEC61A2, MYO1H, SPN, ZNF234, FANCC, ANAPC1, DHX16, PUDP, RMDN2, NOMO3, WAPL, ANO4, STXBP5L, ACADSB,
STARD9, IFT38, CUEDC2, CCND2, SCN2A, NAGS, ZNF25, RNF114, PRKX, BTBD1, POLN, ZNF566, CCDC60, DHRS7B, UBXN4, WDSUB1, SFT2D3, STXBP3
